Organism: Homo sapiens
Source: Enrichr library LINCS L1000 Chem Pert
Set type: genes differentially expressed after treatment with a drug or compound
Resource: https://clue.io/

Up-regulated or higher (40):
- ADIRF (adipogenesis regulatory factor)
- ALDH6A1 (aldehyde dehydrogenase 6 family member A1)
- ATF3 (activating transcription factor 3)
- BEX3 (brain expressed X-linked 3)
- BPHL (biphenyl hydrolase like)
- CAST (calpastatin)
- CHI3L1 (chitinase 3 like 1)
- CRABP1 (cellular retinoic acid binding protein 1)
- CSTB (cystatin B)
- DPYD (dihydropyrimidine dehydrogenase)
- EMP1 (epithelial membrane protein 1)
- EPHB2 (EPH receptor B2)
- FAH (fumarylacetoacetate hydrolase)
- FAIM (Fas apoptotic inhibitory molecule)
- FEZ2 (fasciculation and elongation protein zeta 2)
- GATD3 (glutamine amidotransferase class 1 domain containing 3)
- GIMAP4 (GTPase, IMAP family member 4)
- HLA-DQA1 (major histocompatibility complex, class II, DQ alpha 1)
- HLA-DQB1 (major histocompatibility complex, class II, DQ beta 1)
- HMGCR (3-hydroxy-3-methylglutaryl-CoA reductase)
- HNMT (histamine N-methyltransferase)
- HOMER2 (homer scaffold protein 2)
- IGHD (immunoglobulin heavy constant delta)
- IGL (immunoglobulin lambda locus)
- LYSET (lysosomal enzyme trafficking factor)
- MMP12 (matrix metallopeptidase 12)
- MYOF (myoferlin)
- NGRN (neugrin, neurite outgrowth associated)
- PAPSS2 (3'-phosphoadenosine 5'-phosphosulfate synthase 2)
- PCGF2 (polycomb group ring finger 2)
- PFKL (phosphofructokinase, liver type)
- PRDX4 (peroxiredoxin 4)
- PSMF1 (proteasome inhibitor subunit 1)
- RGCC (regulator of cell cycle)
- SCN3A (sodium voltage-gated channel alpha subunit 3)
- SH3YL1 (SH3 and SYLF domain containing 1)
- ST13 (ST13 Hsp70 interacting protein)
- TCEAL4 (transcription elongation factor A like 4)
- TCEAL9 (transcription elongation factor A like 9)
- TRIM2 (tripartite motif containing 2)

Down-regulated or lower (44):
TUBA4A, FBN2, CYTL1, SERPINH1, NTS, SERPINE2, HSPB8, IGHM, BMP4, HMGCS1, NOTCH2NLA, NETO2, LTF, NOSIP, TNC, RPS6KA1, CLPX, TCF4, CYP4B1, CD24, SACS, FST, TGFA, AK4, S100P,
TMEM158, TFPI2, PRKCB, CXCL6, ABCA1, LYZ, GULP1, HIF1A, KANK2, IGF1R, CAMK2N1, LOXL1, PLAC8, HLA-DQA1, PIK3CD, CTSH, CEACAM6, ABCC5, PLK2

Gene set: LJP009 A375 24H-SYK-inhibitor-0.12
